CPC006 CL34 6H-BRD-K12184916-0.63
Homo sapiens, Enrichr library LINCS L1000 Chem Pert

Set type: genes differentially expressed after treatment with a drug or compound
Resource: https://clue.io/

Up-regulated or higher (80):
ABCF3 ABR ACOX1 ACSBG1 ACTB ADD3 ADGRE5 ADM ADRB3 AFM AICDA ALG8 AP3S2 APMAP APOC4 ARG2 ASGR2 ASPN ATF2 ATP9A BAIAP3 BCL2 BLK BLOC1S1 BRCA2
CCDC33 CCDC40 CCL5 CCPG1 CD47 CDC14B CDC42SE1 CDC5L CEACAM6 CFI CHD3 CHI3L1 CHKB CHRNA9 CHRNG CKAP4 COMMD4 COX7A2 CRB1 CUL5 CYP2A6 DNAH3 DPYSL4 E2F6 EBP
EFHC2 EIF4G3 FAM184A FDFT1 FLT1 GAPDH GATA1 GREM1 GTF2H3 HEMK1 HESX1 IKBKB KYAT3 NCK2 NRSN2 NRTN OXA1L PDE4DIP PKP3 POU5F1P4 PPARG RAC2 RBM6 RFNG SORBS3
TMEM132A TMEM230 TOP2A TWF2 ZNF768

Down-regulated or lower (80):
ABCA1, ABCC5, AGGF1, AKIRIN2-AS1, AKR1A1, ALPK3, ANK1, AP1M2, AP2B1, APOE, AQP7, ARMC9, ATP6V0A2, BATF, BZW1, C14orf93, CACNA1I, CACYBP, CBFA2T2, CCL18, CCND3, CCR9, CDC42EP4, CDHR1, CHP2,
CLCN7, COL4A3, COMMD8, DAP, DHRS9, DICER1, DNMT1, DR1, DSG2, DTNA, EED, ELAVL4, EPB41L1, FEZ2, FOXC2, FTCD, GLYR1, HAVCR1, HNRNPH2, HRH3, HSPG2, IKBKE, IL16, ITGB5, JMJD7,
KLHL21, KLK13, L1CAM, LPGAT1, MAGOHB, MAOA, NAXD, NOP14-AS1, NOTCH1, NR0B2, NUDT21, OGT, PHGDH, PKLR, PLP1, PLSCR2, PRC1, PRR16, PTPRC, RFX1, SEC23A, SH3BP5, SLC22A1, SLC3A2, SRPK3,
SSTR3, TAFAZZIN, TMEM106C, ZNF132, ZNF586
